Organism: Homo sapiens
Source: KnockTF
Method: differential expression after knockdown or knockout of a transcription factor or cofactor; direction is not given

Most changed genes, in the source's order (500):
IGF2, TRIM29, TG, ZFP28, PRUNE2, ACVRL1, COL6A2, CNTN5, DMKN, CTNNA2, COL20A1, ACP5, ZNF541, GALNT3, FGG, TMEM125, EBF4, PRDM16, DUOX1, PARP8, ARSD, SCUBE2, FREM1, HEG1, RIMBP3,
HMCN1, ELF3, EYA4, COL5A1, ALB, KMO, CXXC1P1, ZFR2, MASP1, ASB15, ATL1, HDC, PGLYRP4, LINC02897, HTR4, LPP, GOLGA7B, SLC22A1, ST6GALNAC3, SLC38A3, CLEC4M, NFASC, LRRC25, NTN5, SEMA6A,
AHSG, UBASH3B, PTPRZ1, APOA2, SLC22A17, CD24, FRY, ALOX12, KRT13, PLEKHA6, CPNE9, ADRA1D, SIGLEC6, SLC4A8, ATP8B1, NRP1, INPP4B, DDX60, HGD, ARC, SIGLEC10, RASGRF1, NPHS1, CRIM1, ANKRD33,
FUT3, XAF1, CHRNA2, PPP2R2B, UPK1B, LRRTM1, UGT2B15, SSPOP, PCYT1B, COL7A1, CDH1, TKTL2, MUC4, NTS, LOXL4, TSPAN32, EPB41L4A, NECTIN4, ZNF385B, PKD1L1, GPX5, APOL3, NOTCH3, MSH4, OTOP2,
NXF3, TNFRSF9, MYO1B, OR13A1, FAIM2, AHNAK2, CYRIA, ADCY9, CC2D2B, NPFF, TMCC3, CRISPLD1, SERPINB8, COL6A1, SPOCK2, CPZ, LTBP2, IQSEC3, ADAMTS17, NLGN4X, SH3RF1, CILP2, LDB2, FAM153A, UGT2B11,
HLA-DMB, MT1G, KATNAL2, TANC1, C5AR1, ZSWIM5, RRAGD, HAL, ZNF516, APOA1, GFPT2, TYROBP, LOC100240735, REEP1, CD72, MASP2, CLCA1, IL5, GPR156, HOTAIR, CTSO, CD84, DHRS9, MT1H, MRO,
NPY1R, ADAM3A, NEDD9, TNS3, CX3CR1, MT1X, ALG1L1P, CACNA1F, EPHA10, SERPINB2, ZNF610, IL17B, C12orf75, ISX, AQP7, CAMK2A, ARHGEF10L, NID2, KCTD17, HAS1, NECTIN1, ARHGAP32, HKDC1, TMSB15B, SLC18A2,
PLD4, KRT2, PLA2G2C, KIAA1671, GPR179, MYO15B, TFAP2E, CATSPERG, CLDND2, GDF2, MYL9, MCF2, INHA, JAK3, C20orf202, TSPAN7, FSTL4, PGM5, SCAMP5, DYDC2, MMEL1, GJB7, BMF, SYNM, MSR1,
CLMN, CD14, MYH7B, MMP2, CDK18, GNAI1, HSD17B3, ETNK2, GIMAP8, TMEM229B, PLLP, ANGPTL4, B3GNT8, MGAM, MAP2, BCHE, PDZK1IP1, MAP3K15, AKAP4, GCKR, TNS4, RNASE1, TNFSF12, LGI4, PODNL1,
CSGALNACT1, CADPS2, TRIM9, KLF8, SULT2A1, SLC4A3, CHIT1, PAQR5, SPTBN5, BCL2A1, LRRTM2, FSIP1, SYN2, XIRP2, ZMAT1, CXXC4, PYGO1, SLFN11, NOX5, ABCC6P1, AMY2B, COL11A2, TRIM22, ABCA6, GAL3ST4,
LOXL2, CPA5, BHLHA15, TMPRSS11F, CYP4F2, PRRT2, VCAN, KIF25, DPYSL4, CYP11A1, DOCK5, GCNT3, ABAT, SLC5A11, CA14, RFTN1, MARVELD3, MEIG1, UBA7, CSF3R, CYP3A5, MAGEC3, ID2, ALS2CL, MUC20,
CRISPLD2, BTNL3, MAP3K13, ARHGEF17, RBMS1, SH3PXD2B, RPSAP9, TSPAN18, AIFM3, MTRNR2L8, SDSL, VASH1, PBX1, CLIP3, LTF, CFI, CA3, FTCD, LGALS3BP, PROM1, PLEKHB1, WFS1, TEK, CRYGN, NACAD,
ZFHX2, CLCA2, FGF7, MARCHF1, PTPRN2, PADI4, ITIH3, SLC29A4, ROBO1, S1PR1, SLFNL1, TPRXL, TMEM200B, SLAMF6, CD74, CAV1, SEPTIN4, OSCP1, ALDH1A1, AQP11, ATP4A, XCL1, LRCH2, KLRK1, DOC2A,
RSAD2, TP53INP1, CMTM1, FPR3, WIF1, AKNAD1, GPR132, FOLR1, ARHGEF16, HTRA3, SLC22A14, BAIAP3, PAQR8, TFAP2B, KIF17, TNFRSF19, BTLA, RBMS2, SLAMF7, SAP25, ABCD1, ALAS2, IL33R, ACSL5, LGALS3,
IL17RE, CYTH4, SLC6A4, FMOD, SCG3, L1CAM, XG, GRM8, RIMBP3C, PSMB8, BST1, DNAH6, KLKB1, IL7R, LOC440700, PCDHGA7, DGCR5, S100A10, LAMB3, AZU1, TMEM71, CNGA1, H3C6, HYI, FAM138D,
KLF7, TPD52, KCNK6, EYS, IER5L, CALR3, MNX1, PROCR, KRABD2, COPZ2, TXK, SLC45A3, ANKRD24, ANKRD7, SELPLG, EPX, ENAM, DSC1, MYOF, NKD1, APP, IL17RD, DDIT4L, RGS18, PIGR,
TMEM169, CFAP184, LRRN4CL, CYP4X1, BEND4, TNFRSF25, CD69, ENTPD3, TRANK1, CRYM, FCRLA, RAPGEF3, PIPOX, HNMT, DUSP15, ALOX5, IFI6, YPEL4, DZIP1L, SLC7A7, SYT1, MIP, ITIH4, DHH, IL2RB,
JAM2, PRR19, DENND1C, ZNF682, BMP4, TPH2, PCP2, LRRC70, ANO1, CD300A, BATF, SLFN13, LCN12, FLT4, RIC3, ATP8B4, HEPACAM2, AIF1, RGS3, ANXA9, TMEM40, CNTNAP3, PTGR1, CHD5, C4BPB,
RIPK3, SH3BP4, TPPP, SPATA13, ARMCX2, NEIL1, FCGR2B, WWC3, B9D2, DRC3, ANKRD20A4P, TBC1D16, TEX13B, SRCIN1, LY6G5C, CA9, BCL6, STRC, TBC1D3, TMEM88, PFKFB1, PATL2, RUNX3, RNF125, FGF23,
LIF, SHC2, TRPM1, SPOCK1, KLHL10, MGAT5B, TM4SF1, OR2T12, CD302, TNFRSF14, C1orf56, STK32B, MDGA1, SEPTIN1, TEX101, MYLK4, PANX3, FRMD4B, OPRL1, CCDC102A, GAB4, FBXO2, PTPRM, GSTM2, TSPAN8

Perturbed factor: ABT1 (DataSet_04_060)
